Bendamustine_NCI-H596
Homo sapiens, Harmonizome dataset Tahoe Therapeutics Tahoe 100M Perturbation Atlas

Bendamustine perturbation in NCI-H596 cell line (Tahoe Therapeutics)

Set type: drug perturbation
Association: gene-drug perturbation associations by differential expression of gene following drug perturbation
Measurement: gene expression by RNA-seq

Increased expression (91):
FTL, NDRG1, DTNA, NAP1L1, HSPA5, LDHA, VIM, HSP90B1, ERO1A, TJP1, HNRNPU, OGA, ROBO1, MXI1, CANX, PLOD2, HSP90AB1, RBMS3, ELL2, PKM, HELZ, MINDY2, GAPDH, PLEKHA5, SCD,
GARS1, MDM2, PCM1, EEF1A1, RPLP2, RABGEF1, SPAG9, PGK1, MBNL1, HSPA9, MEF2A, P4HA1, LUC7L3, EXT1, NFAT5, EFNA5, IGFBP3, PTMA, EIF1, CTBP2, BRWD1, NAMPT, HSPD1, GOLGA4, PUM1,
LOC112694756, CD55, PPME1, UBE3A, NCKAP1, ZMYM2, LSAMP, STC1, YWHAZ, ESYT2, TMSB10, ZFAND3, EEF2, ANKRD17, ITGB1, FLNB, SCAF11, CCNI, PTK2, KMT2C, MED13, RPS8, NALF1, CNOT2, FNDC3A,
RUNX1, RPL23, RPL12, VCL, TXNRD1, KMT2E, BIRC6, NPM1, TRIO, RPS12, CRADD, FAM13A, SLC2A3, GBE1, FTH1, PABPC1

Decreased expression (74):
- DSCAM (DS cell adhesion molecule)
- PDE10A (phosphodiesterase 10A)
- SLTM (SAFB like transcription modulator)
- EGFR (epidermal growth factor receptor)
- MYO1E (myosin IE)
- TBC1D22A (TBC1 domain family member 22A)
- MCL1 (MCL1 apoptosis regulator, BCL2 family member)
- ATP2B1 (ATPase plasma membrane Ca2+ transporting 1)
- RBPJ (recombination signal binding protein for immunoglobulin kappa J region)
- ARID2 (AT-rich interaction domain 2)
- FN1 (fibronectin 1)
- THSD4 (thrombospondin type 1 domain containing 4)
- AKAP12 (A-kinase anchoring protein 12)
- MACF1 (microtubule actin crosslinking factor 1)
- PRKCA (protein kinase C alpha)
- FNDC3B (fibronectin type III domain containing 3B)
- LPP (LIM domain containing preferred translocation partner in lipoma)
- TTC3 (tetratricopeptide repeat domain 3)
- RAD51B (RAD51 paralog B)
- ITGA6 (integrin subunit alpha 6)
- GPRC5A (G protein-coupled receptor class C group 5 member A)
- HNRNPA2B1 (heterogeneous nuclear ribonucleoprotein A2/B1)
- ERBIN (erbb2 interacting protein)
- AGAP1 (ArfGAP with GTPase domain, ankyrin repeat and PH domain 1)
- BBX (BBX high mobility group box domain containing)
- IMMP2L (inner mitochondrial membrane peptidase subunit 2)
- ANXA2 (annexin A2)
- MAP4K4 (mitogen-activated protein kinase kinase kinase kinase 4)
- RPS6 (ribosomal protein S6)
- KANSL1 (KAT8 regulatory NSL complex subunit 1)
- JMJD1C (jumonji domain containing 1C)
- MYO10 (myosin X)
- ENO1 (enolase 1)
- ZNF292 (zinc finger protein 292)
- HSP90AA1 (heat shock protein 90 alpha family class A member 1)
- ANKHD1 (ankyrin repeat and KH domain containing 1)
- RPLP1 (ribosomal protein lateral stalk subunit P1)
- GPC6 (glypican 6)
- MT2A (metallothionein 2A)
- LMO7 (LIM domain 7)
- TRA2A (transformer 2 alpha homolog)
- B2M (beta-2-microglobulin)
- PRRC2C (proline rich coiled-coil 2C)
- MMAB (metabolism of cobalamin associated B)
- MYOF (myoferlin)
- RERE (arginine-glutamic acid dipeptide repeats)
- ANKRD12 (ankyrin repeat domain 12)
- TPT1 (tumor protein, translationally-controlled 1)
- ASPH (aspartate beta-hydroxylase)
- AKAP9 (A-kinase anchoring protein 9)
- MNAT1 (MNAT1 component of CDK activating kinase)
- PARD3 (par-3 family cell polarity regulator)
- IGF2BP2 (insulin like growth factor 2 mRNA binding protein 2)
- RAB7A (RAB7A, member RAS oncogene family)
- DST (dystonin)
- INHBA (inhibin subunit beta A)
- SBF2 (SET binding factor 2)
- RAD21 (RAD21 cohesin complex component)
- UBR5 (ubiquitin protein ligase E3 component n-recognin 5)
- SRPK2 (SRSF protein kinase 2)
- POTEF (POTE ankyrin domain family member F)
- RNF145 (ring finger protein 145)
- ATP1B1 (ATPase Na+/K+ transporting subunit beta 1)
- SLC38A1 (solute carrier family 38 member 1)
- WSB1 (WD repeat and SOCS box containing 1)
- PDE4D (phosphodiesterase 4D)
- KTN1 (kinectin 1)
- SEC31A (SEC31 homolog A, COPII component)
- WAC (WW domain containing adaptor with coiled-coil)
- ARIH1 (ariadne RBR E3 ubiquitin protein ligase 1)
- ANKRD11 (ankyrin repeat domain 11)
- RICTOR (RPTOR independent companion of MTOR complex 2)
- CXCL8 (C-X-C motif chemokine ligand 8)
- CD44 (CD44 molecule (IN blood group))
